Gene set: Bestatin (hydrochloride)_PANC-1
Species: Homo sapiens
Database: Harmonizome dataset Tahoe Therapeutics Tahoe 100M Perturbation Atlas
Description: Bestatin (hydrochloride) perturbation in PANC-1 cell line (Tahoe Therapeutics)
Set type: drug perturbation
Association: gene-drug perturbation associations by differential expression of gene following drug perturbation
Measurement: gene expression by RNA-seq

Increased expression (100):
SUPT5H ERRFI1 MYH9 SFTPA2 ITGB1 TXNRD1 HSP90AB1 PABPC1 SMAD3 NPM1 ASPH ARRDC3 CANX ACTN4 SEMA4B SCD HNRNPA2B1 APP GCNT2 APLP2 ENO1 GPRC5A B2M HUWE1 TBC1D8
PLEC ARHGEF12 CALR OGA WWTR1 NFE2L2 MCL1 LDHA SERINC1 AHNAK NAMPT VCL DSCAM IPO7 CTNND1 NCEH1 PLEKHG2 STAT3 CRIM1 TMEM41B PLOD2 NFE2L1 PAF1 CYP1B1 FBL
PCBP2 ICAM1 SF3B2 DNAJC5 YBX1 MED29 PGK1 PHLDA1 ADAM17 CCNL1 VMP1 IL13RA1 EIF4B MATR3 AHNAK2 P4HA1 ARHGAP29 MYBL1 EIF3A EIF4A2 MIB1 ITGAV TNIP1 ELOVL5 PRELID2
ZNF292 SEC63 YWHAE HSPA5 DGKD HNRNPH1 NFAT5 TPM3 TAF1 AFAP1 ARF4 EPAS1 YAP1 PDIA4 LRP11 CSDE1 NCOR2 ZNHIT6 MED13L SET ACTR3 TRIP12 DNMBP BIRC2 IGF2BP3

Decreased expression (100):
VIM, RPS16, GAPDH, SERPINE1, PTMA, TMSB10, KCNMA1, UACA, TRIO, THSD4, RPL35A, RNF220, HMGA2, RPLP2, EEPD1, SDK1, IGF2BP2, HSPG2, TANC2, CTSD, RPLP1, RPL37A, SLC35F3, S100A6, RPS8,
PTK2, RPS25, MAP1B, RPS6, ACTG1, RPL28, EGFR, GNB1, PDE10A, NAV2, MTHFD1L, SBF2, HIVEP3, WSB1, RPS12, PFN1, CENPF, RPS13, RPL38, RPL34, EHBP1, RPS23, RPS3, RPS24, HMGB1,
KCNQ5, RPS17, RPL11, HMGA1, RPS14, RPS21, LGALS1, NHSL1, RPL36A, RPL8, RPL23, ARHGAP32, RPL9, MYO10, CUX1, FBXO17, MEF2A, TBCA, ATP5F1B, ATG7, SAMD4B, MT2A, RPL30, ASTN2, GNAS,
RPL36, S100A9, PDGFB, RPL26, TCF12, RPL12, RPS10, UBE2R2, ERGIC1, RPS27A, ANKRD11, KRR1, RPS29, RPL27A, KDM2A, RBMX, RPS19, FBXO27, RPL37, PRKCA, LRRFIP1, QKI, AKAP12, RPL35, ANTXR2
